Gene list: Diflunisal
Species: Homo sapiens
Database: Enrichr library LINCS L1000 Chem Pert Consensus Sigs
Set type: genes differentially expressed after treatment with a drug or compound
Resource: https://maayanlab.cloud/sigcom-lincs/#/Download

Up-regulated or higher (243):
SRPRA, NR4A3, ABHD10, FXYD3, VCAM1, IRF1, FAM111A, TSPOAP1, HDGFL3, ANG, MYLIP, SERPINA3, SEPHS1, SLC25A12, CD3D, TNFAIP3, ZNF274, SLC44A4, CSTA, BEX4, GPRASP1, JAM3, SERPINI1, SPRR3, PCCB,
COPS7A, ADD3, ARHGEF6, AHSG, GPR65, FABP7, ECHDC2, RNF144A, PPP3CB, CNN1, IL13RA1, OXA1L, VOPP1, PRKCB, PRTN3, CIRBP, DIAPH2, B3GNT2, PBX3, MS4A3, ADO, MAN1C1, CXCL8, CSGALNACT1, S100A9,
GALNT14, ACTG2, CRISP3, GTPBP8, CD44, DEFA4, LY96, NCOA1, COG7, NREP, PI3, CXCR4, CHEK1, ARHGAP6, ITGB7, BEX3, TTN, CBX7, CAMK2N1, PACSIN3, PRG2, CLC, TCF21, DET1, SPINT2,
DUT, RASGRP1, QDPR, STAT1, CRIP1, EDEM3, CCNE2, HAUS4, MPO, ALOX5AP, GPX7, HMGB2, SLC25A14, MAD2L1, TLK2, ENC1, CEACAM8, TM2D3, PDE4B, PLSCR1, MSMB, GALC, ZNF586, KLRB1, GALNT1,
ACE2, AGT, ANXA6, AKT3, ARHGAP15, ZSCAN18, BPI, FYB1, EML4, LMNB1, TMPO, FEZ1, G3BP2, ARHGEF3, E2F2, ARMCX1, DLK1, MED24, ITK, MAGEH1, ITGB2, TCEAL1, P4HA1, IKBKE, AKR7A2,
NDUFA1, KRT6A, ACTA2, UBE2N, ZNF652, RPS26, APOO, SLAMF7, TOR1AIP1, CTSS, TNFSF10, SLC2A3, LTBP1, S100A7, CXADR, ELANE, SINHCAF, PRKCQ, PSRC1, NKX3-1, RPIA, CORO1A, CAPG, MARCKSL1, NUSAP1,
MEX3D, DAZAP2, HACD1, MYLK, CIB1, SLC5A6, NTS, ZNF134, CD247, PRC1, AZU1, SYCP2, PYCARD, MGST2, CEACAM6, NDN, QPCT, EAPP, LAPTM4B, NPY, SERPINB6, FRZB, CXCL12, EFHD2, POLR2I,
CD3E, LSM7, GYG1, KRT13, PCNA, IDH2, LCN2, CLEC11A, HAT1, RBP1, POU4F1, IKZF1, BTN3A1, CHPT1, G3BP1, SVIL, PEG3, GSAP, GALNT7, ZNF551, TMX4, LXN, KLF10, S100A8, PALLD,
MSL2, IL2RG, RBMX, TIAM1, ARMCX2, CDC20, MED17, A2M, PAK1, SMARCA1, SNRPB, MNDA, KAZN, TTC3, TGFBR2, AMD1, ARHGDIB, LTF, RXYLT1, CXCL6, MYB, CST7, SLC37A4, FKBP10, PKIG,
RANBP1, MYO1F, SMPDL3A, LGALS2, NKG7, SLC4A4, CLDN8, PDZK1IP1, CLCN3, CASP10, FAM117A, SSBP3, NCAM1, EIF5, SMCO4, KIF5C, BTN3A2, TARP

Down-regulated or lower (247):
ACKR3, ACSL1, ACSL4, ADAM9, ADGRG2, ADH1B, ADH5, ADIPOQ, AGPAT2, AGRN, AHNAK2, AKR1C1, AKR1C2, AKR1C3, ALOX15B, AMIGO2, AMOTL2, AOC3, ARHGAP29, ARNT2, ASNS, ASPH, ASS1, ATF3, ATP1A2,
BAD, BHMT2, C2CD5, C3, C4BPA, CA12, CARD10, CAV1, CBX6, CD163, CD320, CD36, CD55, CDC25B, CDO1, CFH, CHAC1, CHI3L1, CHN1, CHRDL1, CIDEA, CILP, CLCN7, CLIC5, CLU,
CNPY3, COL14A1, COMP, CPE, CPM, CRYAB, CTSL, CUL4A, CXCL14, CXCL2, CYP26B1, DAAM1, DCLK1, DIO2, DLC1, DLD, DOCK9, DST, EEF1A2, EGR1, EGR3, ELOVL2, EMP1, EMX2, EPHB2,
EPS8, EPS8L2, FABP4, FADS1, FADS2, FADS3, FASN, FBLN2, FBN2, FBXO2, FGFR1, FLRT2, FTH1, FUT1, FZD10, GDF15, GNAI1, GPRC5A, GRB14, HABP2, HAL, HEATR1, HMGCS1, HMOX1, HSPA6,
IFI27, IFI6, IGF1, IGFBP6, IL18, INHBB, INSIG1, IPO13, IRAK1, IRS1, ISLR, ITGA3, ITGB1BP1, ITIH5, ITPR3, KLF5, KRT17, KRT7, KRT8, L1CAM, LAMA5, LAMB1, LAMB3, LAMP5, LDOC1,
LEP, LGALS3BP, LGALS4, LHFPL2, LIMCH1, LMO3, LOXL2, LPIN1, LPL, MAPK13, MATN2, MECOM, MET, MFAP5, MGLL, MME, MMP19, MN1, MSLN, MTUS1, MUC5B, MYOF, NAT1, NAV2, NFIB,
NMNAT2, NNMT, NRCAM, NSMF, OGN, OLFM1, ORC1, OSBPL3, OXTR, PAEP, PAM, PAPSS2, PCDH9, PCK1, PDGFRL, PDZD2, PELI1, PFKFB3, PKP2, PLA2G2A, PLAAT3, PLEC, PLEKHM1, PLIN1, PLS3,
PMP22, PODXL, PPA1, PPL, PPP1R1A, PSAT1, PTGDS, PTGIS, RBP4, RBPMS, RGS13, RND3, RNH1, RRAGC, RRBP1, S100A2, SCD, SCGB1D2, SCGB2A2, SCNN1A, SCRG1, SEMA3A, SEMA3B, SEMA3C, SERPINA5,
SERPINB5, SERPING1, SLC25A1, SLC2A1, SLC30A1, SLC38A1, SLC39A8, SLC67A1, SLC7A11, SLC7A5, SLCO4A1, SLIT2, SPAG9, SPINK1, SPP1, SQLE, SQSTM1, SULT1C2, SWAP70, SYBU, SYNM, TFPI, TGFBI, THBS4, TIMM9,
TIMP1, TIMP4, TKT, TLR4, TMBIM1, TMEM176B, TP53BP2, TPBG, TRAPPC3, TRIP6, TRPS1, TUBB2B, TWIST1, TXN, UCHL3, UCP2, UGT2B4, UPP1, VDR, WBP4, WSB1, ZNF185
